# AZD-1480

Organism: Homo sapiens
Source: Enrichr library LINCS L1000 Chem Pert Consensus Sigs
Set type: genes differentially expressed after treatment with a drug or compound
Resource: https://maayanlab.cloud/sigcom-lincs/#/Download

Up-regulated or higher (243):
ABCE1, ACAT2, ACKR1, ACVR1B, ALOX5, AMD1, ATF1, BICC1, BMP4, C1QA, C1QB, CALD1, CALML3, CCL19, CCL2, CCNA2, CCNB1, CCNC, CCNE2, CCNF, CDA, CDC25A, CDCA4, CDK1, CDKN2A,
CDKN3, CFD, CFLAR, CHORDC1, CHPT1, CILP, CKS2, CLEC7A, COL10A1, COL15A1, COL5A1, COL6A1, COL6A2, CPVL, CRIP1, CSF2RB, CSTA, CTNND1, CTPS1, CTSZ, CXCL10, CXCL11, CXCL12, CXCL13, CXCL9,
CYCS, CYP1B1, DACT1, DKK1, DPT, DPYD, DPYSL2, DSE, DUSP7, E2F2, ECT2, EIF2S3, EIF5, EIF5A, EMP3, ENPP2, FADS1, FAM13A, FAP, FBLN1, FBXO5, FGFR3, FGL2, FKBP5, FSCN1,
FST, FXYD2, FZD7, GABRE, GAS7, GBP1, GCH1, GNG11, GRWD1, GUCY1A1, HACD3, HAT1, HCCS, HCK, HDGFL3, HIC2, HLA-DPA1, HLA-DQA1, HLA-DQB2, HMGB2, HMGCS1, HNRNPD, HNRNPH3, HSPA4L, HSPA8,
HSPB1, HSPH1, HTRA1, ID2, ID3, IFI30, IGF2BP3, IKZF1, INSIG1, IPO13, ISL1, JMJD6, JPT2, KCTD12, KDELR2, KIF18B, KIF23, KPNA2, KRT13, KRT19, LAMB1, LAP3, LGALS2, LHFPL6, LSM6,
LYZ, MAD2L1, MAFB, MAPK6, MARCKS, MCM6, MEIS2, MFAP4, MGAM, MMD, MNDA, MSH6, MSMO1, NAAA, NCK1, NID2, NKX3-1, NME4, NMU, NUP50, NUSAP1, NXN, OLFML2B, P2RY13, PAICS,
PARP2, PBK, PCNA, PDE1A, PDSS1, PERP, PGAM1, PGD, PIP, PITX1, PLBD1, PLK2, PLXNC1, PMM2, POLE2, POLE3, POU2AF1, PPA1, PPDPF, PPP1R3C, PPP2R3C, PRDX2, PRDX4, PRKAR2B, PRKCB,
PRPF4, PTGER3, RBM47, REEP5, RFC3, RNF6, RRM2, RRS1, SAP30, SC5D, SCD, SCML1, SCML2, SDC2, SEPHS1, SET, SHOX2, SKP2, SLBP, SLC25A46, SLC31A2, SLC7A7, SMAD1, SMC4, SMCO4,
SOCS1, SPC25, SPRR1B, SQLE, SRM, SRP72, SRSF3, SRSF7, STMN1, STS, SUB1, SUMO3, SUV39H1, TBC1D9, TBL1XR1, TCP1, TFRC, THY1, TIMM9, TMEM176B, TMEM70, TMEM97, TMPO, TNFAIP2, TNS3,
TPM1, TPM4, TRA2B, TRIM29, TSPAN4, TSPAN8, TUBB4B, TUBB6, TYMP, TYMS, UBE2C, UBE2E3, UQCRFS1, VCAM1, WASF1, XPO7, YWHAH, ZNF232

Down-regulated or lower (246):
A2M, ABAT, ABCA1, ABCG1, ABLIM1, ACADVL, ACP6, ACSL5, ACSM3, ACTA1, ADAM28, AGT, AHCYL2, AKR7A2, ALDH1A3, ALDH3A2, ALDH6A1, AMIGO2, ANKRD11, APOC2, AQP3, ASCL1, ASRGL1, ASS1, ATP9A,
BCHE, BDH2, BEX1, BTG2, C4BPA, CACNA2D2, CAMLG, CAPN3, CCL20, CCN2, CD55, CD9, CDH3, CDK5RAP3, CES1, CFI, CHD4, CHI3L1, CHL1, CLDN10, CLDN3, CLEC2B, CLEC2D, CLIC5, CLU,
CMTM6, COL4A5, COL9A2, COQ8A, CREB3L2, CTH, CXADR, CXCL1, CXCL2, CXCL3, CYFIP2, CYP1A1, DACH1, DIRAS3, DNAJB2, DNAJB6, DNAJC12, DUSP22, DUSP4, DYNC1LI2, EDEM1, EEF1A2, EGR3, EMX2, ENO3,
ENPP1, ENPP4, EPHB2, EPN2, ESR1, F3, FDXR, FGF9, FGG, FLNC, GABARAPL1, GABARAPL2, GALNT11, GATA3, GDF15, GFAP, GOLGA8H, GPM6A, GPR137B, GPR37, GRHPR, GRIA2, GSAP, HBB, HBP1,
HMGCL, HOPX, HTATIP2, IFI27, IFI6, IFT88, IGFBP2, IKBKB, IL1A, IMPDH2, IRF9, IST1, ITGA3, KLC1, LAMA3, LCMT1, LGALS1, LGR5, LMO3, LPCAT1, LRRN3, LYVE1, MACF1, MAGED2, MAOB,
MCOLN1, MEF2C, MLPH, MMP10, MMP7, MOAP1, MSLN, MSMB, MT1E, MT1F, MT1G, MT1H, MT1HL1, MT1M, MT1X, MXI1, NBR1, NCAM1, NCAN, NDRG2, NDRG4, NFAT5, NFATC3, NOP53, NOTCH2NLA,
NPC1, NPIPB3, NRCAM, NT5E, NTRK2, NVL, OBSL1, OLIG2, ORM1, OXTR, P2RX4, PBXIP1, PCK2, PCMTD2, PCSK1, PCSK1N, PGC, PITPNC1, PLA2G2A, PLAT, PLEKHB1, PLPP3, PNKP, PPBP, PPP1R13B,
PPP1R9A, PRKAR1A, PTN, PTPRN2, PUF60, QSOX1, RAMP1, RARRES1, RBM34, RBP1, RETREG3, RPS6KA1, RPS6KA2, RSRP1, RUBCNL, SCG5, SCGB1A1, SCGB2A1, SCRG1, SCRIB, SELENOP, SEMA4C, SEMA5A, SERPINA3, SERPINA5,
SERPINB6, SFTPA2, SFTPB, SFTPC, SFTPD, SKAP1, SLC26A2, SLC39A6, SLC4A4, SLC75A1, SLC7A11, SNAP25, SNCA, SPAG16, SPG7, SPON1, SQSTM1, SRPX, STK10, SYT17, TFF1, TFF3, TGFBR3, TM7SF2, TMEM100,
TNNI1, TNNT1, TPP1, TRPS1, TSPAN1, TSPAN7, TTC39A, TTN, TXNIP, USP47, VNN1, VWA5A, WDR11, WDR59, WIF1, WLS, WSB1, WT1, XYLT1, ZIC1, ZNF277
